Organism: Rattus norvegicus
Source: Enrichr library TG GATES 2020
Set type: genes differentially expressed in rat or human cells and tissues after a compound
Resource: https://toxico.nibiohn.go.jp/english/

Genes (79):
Agl, Arhgap11a, Arhgap6, Asrgl1, Bcor, Birc5, C4h2orf68, Caap1, Cbll1, Ccdc127, Ccdc25, Cdh11, Cdkn1a, Cfap36, Cibar1, Clec14a, Cnot6l, Col5a2, Cpsf6, Crebl2, Crnkl1, Crppa, Cryl1, Csnk1g3, Cyp1a1,
Cyp1a2, Dimt1, Eif5b, Fastkd5, Frk, Fundc1, Gfra2, Gimap4, Gpam, Hemgn, Herpud1, Itpka, Itsn2, Lamc1, Lce3d, LOC102546547, Marveld1, Mbp, Mcm10, Mcts2, Meis2, Mest, Msh3, Ncald, Nemf,
Osgin1, P4ha1, Pals2, Phf12, Plpp6, Ppm1f, Ptgr2, Rab40b, Racgap1, Rapgef5, Slc16a10, Slc25a24, Stt3a, Tada1, Tc2n, Terf2, Tgfa, Tk1, Tpd52, Trub2, Ttc8, Ube2d1, Ube2h, Usp8, Wdfy1,
Wdr89, Yes1, Zfp354a, Zfp592

Set: 14d INAH
